CPC004 HCC515 6H-bithionate sodium-10.0
Homo sapiens, Enrichr library LINCS L1000 Chem Pert

Set type: genes differentially expressed after treatment with a drug or compound
Resource: https://clue.io/

Up-regulated or higher (69):
ADRA2B, ADRB3, AP2S1, ARID5B, ASRGL1, ATXN10, C2CD5, C5, CA14, CA4, CAPN10, CCL25, CDH3, CDHR1, CENPS, CEP76, CHD8, CLBA1, COPZ2, CRYGB, CTSB, CYP1A2, DCAF10, DCTD, DEFB1,
DHRS7, DPYSL4, DRD2, DYNC2LI1, EDA2R, EIF4E, ENDOU, ERLIN1, FTSJ1, GCLC, GNL3L, HSD17B11, IDH3A, JPT2, JUN, KIF5C, LTBP4, MNAT1, NOX1, NQO2, P2RY14, P2RY2, PAX4, PGAM1, PHKB,
PLCE1, PPP2R5D, PPP6R1, RAP1GAP, RBCK1, RELB, RFPL2, SLC27A3, SNHG20, SOX11, SPDL1, SYK, TBC1D1, THAP11, TRIM13, XPNPEP1, ZNF768, ZWILCH, ZWINT

Down-regulated or lower (52):
DNAH6, MYDGF, ADRA1A, ZNF91, HFE, HAT1, ARHGAP25, BLOC1S1, GPRASP3, CD8A, BCL7A, IL16, DDR1, HDLBP, EML3, GFPT1, HSD17B12, CEP135, B3GALT1, HESX1, ITFG1, DNAH3, BPI, CXCR1, ARID4A,
IGHM, HLTF, DNAL4, MELK, RAI14, FLAD1, ZNF821, CALCRL, ACSBG1, ALDH6A1, DLAT, RECK, LYRM1, ATP5MG, NTRK2, DNASE1L1, B4GALT7, CREBBP, AURKA, DNAAF2, ARRB2, BLNK, PPWD1, ADGRA2, CENPC,
CFLAR, HSPH1
